SA-1920942
Homo sapiens, Harmonizome dataset LINCS L1000 CMAP Chemical Perturbation Consensus Signatures

Set type: small molecule perturbation
Association: gene-small molecule associations by differential expression of gene following small molecule perturbation
Measurement: gene expression by L1000 assay

Increased expression (2):
- C5 (complement C5)
- PIP4K2B (phosphatidylinositol-5-phosphate 4-kinase type 2 beta)

Decreased expression (1):
PARP2
